# Liver RNA M6 Module (Red) PMID26900923

Organism: Mus musculus
Source: Enrichr library HDSigDB Mouse 2021
Set type: gene signatures collected for Huntington's disease research
Resource: https://www.hdinhd.org/

Genes (48):
Acta2, Actg2, Adgrg7, Aqp5, Atp10b, B4galnt2, Capn13, Cckar, Clic6, Cnn1, Ctrb1, Dmbt1, Duox2, Duoxa2, Fa2h, Flrt3, Gcnt3, Golm1, Gp2, Gpa33, Gpx2, Itgb6, Lmod1, Lrrc26, Ly6d,
Muc1, Muc4, Myh11, Ndnf, Olfm4, Pip5k1b, Ret, Rgs13, S100g, Sack1e, Sdcbp2, Serpinb5, Slc26a3, Slc52a3, Slc9a2, Slc9a3, Slc9a4, Spink4, Sptssb, Thbs4, Tmc5, Trim46, Vsig2

Study: PMID:26900923
